Organism: Homo sapiens
Source: BioGRID ORCS
Library: Human CRISPR Library v.1.1 (CRISPRn, knockout, Cas9)
Format: Pool, negative selection
Genes scored: 17995
Analysis: BAGEL
Hit criterion: Score.1 (Bayes Factor) > 0.0
Study: Behan FM (2019), PMID 30971826

Hits (1699):
CDC27, YJU2, CARS1, BCL2L2-PABPN1, BCL2L1, BANF1, ATP6V1A, ATP6V0C, ATP2A2, ACTL6A, ABCE1, YRDC, WDR43, WDR33, VPS28, UBL5, UBE2M, UBA52, POLR1F, TSR1, TSG101, TRAPPC1, TMED10, THOC2, TBC1D3F,
SUMO2, SRSF3, SRP54, SRP19, SOD2, SNRPG, SNRPE, SNRPD3, SNRPA1, SMU1, SMG6, PRELID3B, SF3B5, SF1, SBDS, SARS1, SACM1L, RSL24D1, RRM1, RPSA, RPS8, RPS7, RPS4X, RPS3, RPS28,
RPS23, RPS21, RPS20, RPS19, RPS15, RPS14, RPS12, RPS11, RPLP1, RPL8, RPL7A, RPL5, RPL38, RPL37A, RPL36, RPL34, RPL32, RPL31, RPL3, RPL27A, RPL26, RPL23, RPL21, RPL19, RPL18A,
RPL17, RPL15, RPL13, RGPD6, RBX1, RAN, PUF60, PSMD12, PSMC3, PSMB4, PSMB3, PSMA6, PSMA3, PSMA2, PRPF38A, PRPF31, PRPF19, POLR2K, POLR2C, POLR2A, POLD1, PKMYT1, PHB2, PHB1, NUTF2,
NSF, NPIPA5, NOP58, SNU13, MED20, MAK16, LSM7, LSM3, LCE1E, KIF23, KIF11, IARS1, HSPA9, HMGCS1, H2BC15, H2BC7, HAUS4, GTF2A2, FAM86B1, ERCC3, ELAC2, EIF5A, EIF4E, EIF2B2, EIF1AX,
EEF1A1, DTL, DARS1, CTDP1, CSNK1A1, CSE1L, COPS5, COPB2, COPB1, CDK1, CDC5L, RPA3, PSMD6, POLR3A, CIAO3, RPS5, SRSF2, SF3B4, PCYT1A, LSM2, MCM7, LARS1, ZBTB35, EIF3B, EEF2,
CKAP5, CDK2, PSMC4, CCNE1, RPLP2, SNUPN, SF3B6, RPL12, RRN3, CPSF3, MAD2L1, UBE2I, RPL7L1, EIF3F, WEE1, UBTF, USP7, POLR3B, POLR2F, CDC7, COPS6, LUC7L3, NUP85, BIRC5, AARS1,
FIP1L1, SNRPD1, HSPE1, RUVBL2, NUP93, RINT1, EIF6, SPC25, UPF1, EIF4A3, DDX56, GINS2, RPP25L, PSMD2, HNRNPK, RPP21, ECD, SNRNP25, WDR75, PRELID1, NEDD1, TOP1, TRMT112, TTC27, NARS1,
UBIAD1, DMAP1, XAB2, GAK, DDOST, RBM17, NCBP2, PSMG4, POP5, DBR1, PAX8, TRAPPC3, PHF5A, OGT, NPLOC4, PPP1R10, GPN2, THOC5, DDX18, ZPR1, USP39, SLU7, SKIC8, DAD1, SKP2,
PAM16, ARPC4, NIFK, PRIM1, H2BC3, PAK1IP1, PRPF8, SF3B3, INTS11, RAD51, AURKB, GNL3, EIF3D, CRNKL1, CDC16, GRPEL1, XPR1, MFN2, PPWD1, SPOUT1, NAT10, CHMP2A, EWSR1, PSMD3, CRKL,
TCP1, LSM5, IPO11, ERH, SKP1, YARS1, MED11, EIF1, POLR2G, TAF6, POLR2B, PMPCA, EFTUD2, NAA50, CDK11A, MCM3AP, BYSL, TBL3, RCC1, DDX21, GPN1, NUS1, ANAPC10, IGBP1, TMA7,
TUBGCP3, EPRS1, SNRNP27, LONP1, ZFX, PLK4, EFL1, ARIH1, POLA2, CENPE, POLR1E, YKT6, RPL10A, DHX37, ATP6V0D1, TOP2A, RBMX, RPL30, ELL, EIF2B3, TARDBP, ATP6V1B2, PPIL2, UFD1, NSL1,
H2AC14, TUBGCP4, GMPPB, KARS1, BRIX1, RAC1, CTCF, SRSF7, DHDDS, DNTTIP2, ELP5, CDC23, RTF2, CDK9, KNL1, GTF2E1, ORC6, GSPT1, BAP1, DDX47, NCAPG, IMP4, AAMP, UFC1, POLR1H,
UTP6, PRMT1, DTYMK, PSMB5, WDR70, ALDOA, RPL7, CSTF2, SF3A3, PSMB2, DHX15, BNIP1, DHX9, NCBP1, VCP, CENPM, PES1, AKIRIN2, PCID2, ARCN1, SEM1, NUP155, RPF2, CDC123, ESPL1,
WDR25, POLR3K, COG3, RPP38, HNRNPL, CENPK, NAPG, QARS1, HAUS1, TRNT1, MFAP1, KIN, ARL2, ALG1L1P, CNOT3, PSMC1, TICRR, MRPL34, RHEB, FCF1, TUBA1B, RBBP5, ADSL, DNAJA3, SMC4,
ELP1, DKC1, POP1, GTF2B, EXOSC6, EIF2B5, TP53RK, CCNA2, SAE1, UBE2G2, CENPW, ANAPC1, GTF2E2, MED31, COPS2, UPF2, XRCC6, EIF3A, GTPBP4, DHX8, ELP4, ELOB, KLF5, RPAP1, PCNA,
LTO1, ACTR2, YPEL5, ZNF335, NIP7, EXOC3, CDC20, FBXO5, SSRP1, PSMA7, PDCD7, CHEK1, DHFR, TSLIG1, TAF1C, MED28, PSMA1, INCENP, TAF1B, GGPS1, RPL36A, ACTR10, SNW1, ALG2, MDN1,
MAGOH, RPA1, VPS18, TIMM13, RPL24, BUB3, SNRPF, MED27, HGS, EXOSC9, LSM4, KAT8, GRWD1, CHMP7, SENP6, SRBD1, HEATR1, RANGAP1, HMGCR, SCFD1, RAD1, MARS1, CSTF3, CCNK, DDB1,
TSR2, ATAD1, DUT, PPIL4, RSL1D1, UTP20, EXOSC3, PWP2, INTS9, NOP56, RPL11, EIF3CL, PFDN2, NOL6, GMPS, PAFAH1B1, MPHOSPH10, NPAT, METTL16, NAA38, RFC5, NAA15, H2BC9, ISG20L2, RCL1,
TAF10, COPS8, BCLAF1, NUBP1, SOD1, IDH3A, GTF3C1, COG8, SART3, DDX5, SUPT16H, NEDD8, GTF2F1, MTBP, RACK1, RBBP6, ENY2, BRF2, PSMC6, SNAPC4, COPZ1, ACTB, AQR, SEC61G, NUF2,
HNRNPU, SPDL1, SEC13, TOPBP1, SNRNP70, ZWINT, ATP5F1D, ABCB7, ISCU, TNPO3, PSMA5, THOC3, DHX16, EIF3J, COPA, PHAX, ARGLU1, WDR3, AFG3L2, SYS1, MCM5, RIC1, SNRPD2, EIF2B4, KIF4A,
INTS7, TGIF1, HAUS3, PRC1, LSM11, PRPF38B, VPS53, RAB1A, RPLP0, GINS4, POLD2, PPP2CA, NUDT21, TOP3A, SS18L2, SLC35B1, LYRM4, VIRMA, GTF3C2, TAF12, CHERP, KPNB1, U2AF1, ARF4, XRCC5,
CAPZB, FARSB, KANSL2, GOLGA6A, MAT2A, DIMT1, GPKOW, EIF3I, CPSF2, ICE1, ATP5F1A, DDX59, WDR82, ATR, MED6, CIAO2B, SNRNP200, NUP205, RRM2, TTC1, NOB1, GINS1, RPL14, UNC50, POLR1B,
IMP3, BUD23, MCM6, TXNL4A, RPS9, RPL18, PSMD13, DDX10, CTNNBL1, BUB1B, ATP6V1G1, VPS25, SDE2, ALG1, U2AF2, NUDC, POTEM, RABGGTB, PSMD14, NUP133, NRF1, SDAD1, RFC4, PSMB7, GUK1,
POLD3, SMC5, SLC25A3, PSMD4, TRAPPC2, PNN, THOC7, RPL13A, RPA2, ANAPC4, RPS27A, WDR12, RNF20, RRS1, DNM2, CCT8, NUCLEOLIN, PPP4C, POLR2D, EIF2S3, INTS12, SART1, CTU1, CDC45, CCDC86,
CFAP298, POLR2L, EIF3M, DERL1, SRCAP, DDX54, UXT, PCBP1, EXOSC7, RAB18, RIOK2, UTP25, RFC3, PPIA, PLGLB2, TRAPPC8, RBM14, DDX20, RACGAP1, RPL4, RPL37, CEBPZ, GPS1, SRSF11, WBP11,
RRP9, RPL27, RNMT, TOMM22, SNAPC5, ATP6V1H, EXOSC2, TRAPPC11, HCFC1, POLR2E, TRAPPC13, MCM2, SSU72, TUBG1, POP7, POLE2, RPS24, SLC7A6OS, HUS1, XRN1, EXOSC8, PSMD1, PYROXD1, MTREX, FERMT2,
NSA2, CDT1, NOL7, NAPA, DHX36, RPL22, IPO13, ELP2, SF3B2, PPP2R1A, VDAC1, CCT7, STX18, U2SURP, RPS13, SYMPK, STRIP1, NUP160, CDC6, RABL2A, NOP14, H2BC4, CENPC, PSMB6, ATP6V1D,
VARS1, TBCD, METAP1, TARS1, UBA5, NGDN, CHMP6, VPS37A, SF3A2, GTF2F2, FDX2, RPN2, CENPN, SNAPC2, NLE1, KMT2D, MCRS1, TRMT5, USPL1, MED22, EIF1AD, COX17, DONSON, ATP5MG, SNAPC3,
MEPCE, SNF8, PIK3CA, EXOSC4, RAB6A, WTAP, PSMA4, COPG1, HJURP, SHQ1, ALG11, YAE1, CWC22, SRSF1, EIF2S2, DYNC1I2, PSMB1, GNL3L, DOHH, TIMM9, SPCS3, PSMD7, PNO1, SIN3A, TTF2,
DPH3, NRDE2, LTV1, PIK3C3, ARFRP1, NELFB, UTP15, COPE, UBAP1, SETD1A, HAUS7, TFIP11, ATP6V1E1, RRP15, URI1, CXXC1, RBM25, POLR2H, MDM2, POLR1C, ELP3, ABCF1, XRN2, CINP, TIMELESS,
RTEL1, LEMD2, PCF11, PPP1R15B, PREB, HAUS5, ATP6AP1, AGAP7P, NOL9, ZBTB11, LAS1L, MAX, MT1E, DDX27, ORC1, RPL35A, MMS19, HYPK, NOM1, GTF3C4, NELFCD, SNRPB, RFC2, RPS6, OSGEP,
ATP6V0B, KRTAP4-11, YY1, FAM32A, VPS16, SAMM50, PDPK1, TIMM23, ATP6AP2, TPT1, CIP2A, ZCCHC9, GAR1, OGDH, MTOR, PPA1, GTF2H1, COG6, RBM42, TUBGCP2, VPS72, CDC42, BRD2, KANSL3, RPS10,
TUBB4B, CSNK2B, ELOF1, GABPA, EIF3C, MRTO4, ALYREF, MVK, EIF3E, INTS8, SPC24, UTP14A, SEL1L, RBBP8, SYF2, ELOC, COPS4, RPS2, INTS2, MYBBP1A, GPHRA, SF3A1, TIMM44, GARS1, POLR2I,
CDC73, KRTAP5-6, ATP6V1F, TUT1, SNAPC1, USP8, BCAS2, RPL6, SFPQ, CCT5, WARS1, MYC, CCT2, TAF1, CDCA8, PSMG3, DHX38, KIDINS220, DNAJC17, TUBA1C, POLR3E, OSBP, NUMA1, TRAPPC5, ADRM1,
SRP68, LIN52, UBA2, ANKLE2, NDUFS2, H2AC16, COG7, ARMC7, EIF2S1, VPS54, NOL10, RICTOR, CWF19L2, DDX24, USP37, TIMM10, SRF, ARID1B, TRRAP, H2BC6, PDRG1, PRPF6, POLE, SLC39A7, TRIAP1,
SRFBP1, ETF1, FAM50A, CHAF1A, BET1, NHP2, ERCC2, DDX49, LCMT1, CLNS1A, RASSF7, RIOK1, RBBP4, NRBP1, MED21, TOMM40, PARD6B, HSP90B1, PWP1, PRP4K, HAUS6, FNTB, PTPN11, CCNH, EIF5,
AFG2B, TP53BP2, ATP1A1, RAD9A, RPS18, RAE1, USP32, NDUFB9, VPS13D, SRRT, WDR36, NUP43, MED7, NOC2L, CRCP, URM1, KDM2A, HARS1, PDS5A, SUPV3L1, UFL1, HNRNPC, TEFM, HAUS2, RPF1,
INTS5, SDHC, SON, SEC61A1, CRIPTO, UBB, SGO1, ZNF830, NBAS, TAF2, SMG7, H3C13, BCCIP, LAMTOR3, PLRG1, KRTAP5-10, RNF4, FARSA, ISCA1, CLSPN, PARD3, SMC2, RUVBL1, RTCB, RGP1,
MCM10, PMF1, CDC37, RMP64, STAMBP, GINS3, KRR1, MRPL57, DSN1, SAP30BP, NVL, TMA16, LCE1A, YIPF5, ADAR, H2AC15, THG1L, CHCHD4, ACTR3, ZBTB17, UTP11, AK6, BMS1, MTFMT, TUBGCP5,
PNISR, AHCTF1, CCDC12, SRRM1, TRIM49D1, NUFIP1, BRF1, NOL11, RPS16, BUD13, WDR7, TXN, RARS1, CACTIN, COG1, CRCT1, DNAJC11, EAPP, GET3, SNAP29, PEX3, LSM10, ING3, RBSN, MCM3,
ISCA2, H2BC11, GGTLC2, INO80, UBA1, GEMIN5, GTF2H2, HDAC3, INTS1, VHL, WDR5, EBNA1BP2, ZNG1C, RNGTT, PISD, URB1, GPN3, GOSR2, PPP1R11, GTF3C5, RBM48, GTF2A1, ILF2, RPS15A, H2AC17,
MRPL17, SSB, DYNC1H1, TRPM7, SMARCE1, RBM28, TPX2, TAF13, TANGO6, FAU, SUPT6H, THOC1, ANAPC2, MRPL58, AFG2A, RTF1, TERF1, HTATSF1, RPP14, CAND1, DCTN6, TTI1, ZC3H13, ZNF141, PRPF3,
FNTA, MCM4, DDX6, CHTOP, GABPB1, NDUFB3, RAMAC, UBE2H, DCTN3, NAA20, CUL1, DR1, ESS2, RMP24, POLR3F, MED17, ARL1, TMEM183A, COG4, SBNO1, NMD3, POMP, XPOT, GNL2, SAP18,
POP4, SRP14, GPHRB, NFYB, EIPR1, POLA1, UQCRQ, FBXW7, CHAF1B, ZC3H18, GMNN, ATL2, GEMIN4, RAB7A, CFLAR, RPP40, MPHOSPH6, CPSF6, UTP4, EXOC1, CCT6A, MAD2L1BP, IPO9, KRTAP9-2, IK,
MARCHF5, NUP214, PAK2, RAD21, WDR18, UAP1, RBMX2, MRPL10, DDX23, ATP5F1C, DIDO1, EXOSC10, HSPD1, RHOQ, BTAF1, WDR77, CENPT, TUBGCP6, NMT1, VRK1, UFM1, NDUFA8, MAU2, DDX46, IL9R,
MZT1, ASH2L, POLRMT, AURKA, NELFA, LSG1, TSC2, CENPL, INTS13, NAE1, SUDS3, KCMF1, MRPL43, CNOT1, ARPC2, MMS22L, EXOC5, TSEN2, MED9, PKM, THAP1, FRG2C, UBA3, ARPP19, CENPA,
ZRSR2, UVRAG, ATP5F1B, HINFP, DHFR2, SPCS2, NHLRC2, NUP54, PTPA, TAF7, USE1, WWTR1, DDX28, BMP8A, DHRSX, LGALS9C, NOL8, SMC1A, ZFR, RBMXL1, CDK12, RPAP3, ZCRB1, IST1, RRP1,
PEX5, KRTAP9-4, DDA1, CTDSPL2, CSNK2A1, DIS3, CEP350, URB2, UBE3D, CCT3, VPS35, ZNHIT1, PMPCB, TFRC, BOD1L1, ERVW-1, DCTN2, ANLN, AHCYL1, NPM1, RRP36, KRTAP5-11, PPP1R7, COG5, ZW10,
ATP5PD, CDK7, TBC1D20, MED10, AP1S2, H4C11, FBL, RPL35, POLR2M, ZNF574, PPIAL4G, ZNG1A, NCAPD2, FSAF1, LIMD2, BTBD7, GRB2, PPP4R2, PABPN1, HSPA8, PPP1CB, LIN9, YTHDC1, KAT7, SKA1,
PLK1, POLR3C, GTF2H2C, DENR, KRT8, EIF4G1, CRLS1, SNRNP48, MRPL41, USP17L5, LCE2C, SFSWAP, NFYC, RPL23A, KIF18A, METTL14, MED14, INTS3, NUP50, ATRIP, GBF1, RBM19, NCAPD3, SUPT4H1, EXOC8,
NUDT4, RBM22, HEPN1, NDUFB1, ZNF407, SLBP, RTRAF, BOP1, NUDCD3, ZNF492, NUP88, ATP13A1, TAF1D, RFPL4A, H2AC6, TIPIN, NOL12, TOMM20, UBE2L3, ATXN10, CHCHD1, THAP5, MBTPS1, AMD1, WDR1,
DLST, UBR4, ZRANB2, PSMC2, SMG5, MRPL23, PRMT5, MTIF2, DROSHA, EXOSC5, POLG2, RBM18, HSPA5, PRAMEF6, RFK, KRTAP4-8, SVBP, BLM, SCD, CHMP5, LCE2D, GTSE1, USP10, NOP10, S100A7A,
CHMP4B, SMARCD1, MIX23, SKA2, DNAJC8, GLE1, VMA22, MRPS30, CMPK1, ATP2B1, NDOR1, ABT1, TBC1D10B, FAM86C1P, LSM6, CMC1, EIF5AL1, PROB1, PRPF18, TADA2A, ACTR6, ATP5PB, SUGT1, ANAPC5, WDHD1,
SMG1, EGR2, DHX30, MBTPS2, MIS18BP1, RRP7A, INO80B, PPIL1, DSCR4, MED1, TAF3, MLX, INTS4, RPAP2, HAUS8, RPP30, SNAP23, CCDC59, SKA3, SPRTN, METTL17, NCAPH2, VCX2, RASA4, CLP1,
KRTAP4-2, NDC80, BUD31, METTL3, TAF8, PIK3R4, MRPL50, STIL, SRSF10, ACTG1, RBM8A, CEACAM6, ALG14, LDHA, IDI1, NUTM2F, DPF2, NAA10, ATP6V1C1, MRPS17, RPN1, DNM1L, TXNL4B, VPS51, ZNF593,
MCTS1, PTPN23, HYOU1, GIGYF2, PELP1, TBCB, UBE2N, ATP5PO, MED30, SASS6, TAFAZZIN, PPAN, RNPC3, H2BC13, SPTSSA, ZNHIT6, RFT1, PNPT1, DAP3, MTPAP, NAMPT, PTMA, WAC, MTG2, KRTAP9-6,
DYNLRB1, POLR3H, CCT4, CHMP3, LCE2A, AATF, TTI2, SRPRA, AGAP6, H2AC12, NUP62, TRIM37, PFDN1, MED12, GOSR1, OSTC, NDUFB10, RNF40, ESF1, ACLY, RFC1, SUZ12, KLRC4, USP5, SMARCB1,
MRPL37, NCKAP1, UGT1A7, TINF2, MRPS2, GTF3A, NDUFA13, RPE, LCE1F, SRP9, CELSR2, AP2M1, NCAPH, NDUFB6, UTP3, SSBP1, MARS2, TIMM22, GET1, PDCL, ACACA, CSTF1, TONSL, EIF5B, UBQLN4,
ANKHD1, CEP85, TPRKB, YBX1, NDUFA11, ANKRD49, POLR3D, SPDYE1, ZNF85, TACC3, ANAPC11, DUXA, TFB2M, BAK1, MRPS34, CPSF1, ZC3H8, ORC3, KCNJ9, DDX39A, BRD4, BANP, AK4, BIRC6, TIPRL,
COXFA4, PRCC, ILK, RNF113A, MSL1, LIMS4, RAD17, MOCS3, IARS2, MICOS10, NDUFA6, NOP16, PRAC1, BMAL1, COX5A, KRT86, NOSIP, ARPC3, SRSF9, H2AJ, SMC6, KMT5B, EDF1, RAB10, ARID3A,
TTK, AIRIM, CDC25A, F11R, NCAPG2, XPO1, RNF19A, CDC40, MRPL36, NIPBL, FECH, ATP5PF, GYG1, GFER, VMP1, RABL3, PFDN5, BLTP2, NDUFB4, NDUFB7, MRPL55, MRPS18C, CENPI, IGLON5, PSME3,
ADNP, GET4, CYCS, CNOT2, PIGY, SLC25A5, CIAPIN1, MRPL9, DDX41, DPY30, UQCR11, SNRNP35, OPA1, SRSF6, CIAO1, VDAC2, H3-4, POLR1G, ACSL3, RRAGA, NDUFS8, NACA, NDUFB5, RSRC2, ECT2,
SINHCAF, TAF1A, EXOC4, NAA25, MRPS21, LIAS, CRTC2, COP1, TLK2, HMGA1, KAT5, SOX17, MRPL28, PGAM4, OIP5, SMARCA5, UROD, SUCLA2, FKBP1A, GPR20, DRD5, LIN54, COASY, ZNF569, LAMTOR2,
BRD8, WDR48, POTEI, GGN, QRSL1, OTOP1, ITPK1, PKIG, RANBP1, PPP2R2A, UQCR10, TRIP13, AKIRIN1, NUP98, MRPL24, PTP4A1, UBE2NL, COX10, AZI2, SSX3, MRPL47, MRPL39, IER3IP1, PAK4, CCNT2,
BMPR1A, NUP58, RBM33, TIPARP, RIC8A, FASN, ZNF212, TRAPPC4, FKBPL, MRPL44, KDM6A, VMA21, NHSL3, TCOF1, ATP5MGL, H3C14, SNAPIN, SDHAF2, RTTN, HNRNPH1, MAP2K4, KANSL1, NAA30, DEFB121, UBC,
H2BC8, MED18, IFITM3, GEMIN6, PMF1-BGLAP, BACC1, PDE12, UBA6, CCNB1, GTF3C3, NDUFAB1, RNF11, ODF1, TUBG2, MRGBP, CCDC174, SMC3, CTU2, DBF4, ESPN, CTAG1B, MRPL42, STARD7, UQCRB, IPPK,
ARHGEF5, PRR7, SCARF1, NDUFB2, MT1B, TECR, VPS29, LAMB4, BEND3, VDAC3, SRPRB, CAMLG, CXADR, LY75-CD302, IGLL1, AMACR, LRRC71, GFPT1, TRIM28, STXBP3, TFAM, KRABD4, CCDC144NL, RPS29

Screen: Cell-essential genes in OVISE
Genes with a Scaled Bayesian Factor (BF) greater than 0 were identified as fitness genes (hits) for this cell line in this CRISPR screen. The modified BAGEL analysis computed gene-level BFs by the sgRNAs by averaging them instead of summing them. A 5% FDR threshold was used.
Cells: OVISE (Ovary Adenocarcinoma Cell Line)
Setup: Timecourse, 14 Days
Phenotype: cell proliferation
